S100A16
Homo sapiens, Harmonizome dataset CM4AI KOLF21J CRISPRi Gene Perturbation Atlas

S100 calcium binding protein A16.  (NCBI Entrez Gene Database, 140576)

Set type: gene perturbation
Association: gene-gene perturbation associations by differential expression of gene A following perturbation of gene B
Measurement: gene expression by RNA-seq

Increased expression (229):
OASL, CDKN2B, CSTL1, OLIG1, MFAP5, GPR20, PECAM1, TRIM74, UNC45B, TRPV5, TNFRSF4, OSR2, HGD, CDX1, ATP13A5, TARP, CFHR4, CFHR3, GJA3, COX4I2, SLFN11, LY86, IL22RA1, CACNG1, ZNF556,
RGPD3, BTBD16, DSPP, MEIG1, RHOJ, CD3E, R3HDML, CACNG3, C5orf46, ASCL1, NLRP4, TLDC2, PMCH, KCNE1, SPDYE11, LGR5, LRRC61, B3GNT8, SP5, GSTT2, MPP4, GPAT2, EPHB3, GALNT5, TUBA3D,
SPMIP1, IRAG2, PTH1R, GBP6, ZNF726, CCER2, SPRR2F, TBC1D3L, LEAP2, CIMIP2B, ADRB1, H2BC1, GUCY1A1, OR56B2, TEX53, GREP1, SMIM35, CALHM4, GARIN6, TEX55, ELOA2, SPATA46, MINAR2, MYL10, FAM228A,
ABCA9, KCNT1, PGC, MYH13, BHLHA9, OR11A1, NR1I3, WNT11, POLR2J2, TRIM63, CLDN5, SPDYC, ATP2B3, SYT15, DLK2, ACE2, ASIC4, ZAR1L, FGFBP2, OR2D3, FMR1NB, OOSP1, NR0B1, VIT, AOC1,
B4GALNT2, OR13G1, NKX6-1, EMX2, FAM163A, C1orf105, BTNL2, TYR, GPR150, IL25, LAMB3, EFCAB3, C16orf78, CERKL, CEBPA, OXGR1, CT55, NIM1K, POU2AF1, MOS, GSTA2, SIGLEC11, CTSW, PIP, NOBOX,
PRSS38, PABPN1L, HIGD2B, LHX5, CSDC2, ASTL, FBXO47, PLA1A, RAB40AL, DHH, HELT, ISLR, GAL3ST2, GJC2, MMP12, ANGPTL3, TAS2R46, RGR, CHIA, CARNS1, SLX1A, MAGEA10, POTEE, PATE1, VCAM1,
WFDC10A, GCNT3, CHST5, GOLGA8K, DNAJC22, CEACAM16, ZMYND15, HSPB2, SCGB1A1, TCF21, NLRP14, CNGB1, PRSS55, TMEM215, OR13A1, TOPAZ1, PRSS57, TGFB3, AP3B1, PCNP, CIDEB, DOC2B, ZBED3, ZNF821, GEMIN5,
SLC4A2, POTEF, GPALPP1, IFT70B, DAND5, WDR43, BRF1, ITPA, FAM110A, DAB1, ZNF76, YWHAH, DCTN4, CCDC171, ADIPOR2, CCDC78, SLC17A8, GFM2, PFKL, SSBP1, YY1AP1, RPL27, ADGRA3, L1CAM, PHF13,
ZDHHC17, KIAA0586, EXOSC10, NPIPA1, HDAC2, DVL2, COX6C, ENPP4, RAB2A, AGAP3, ALDH1B1, RRM2B, GDAP2, DHX58, ODAD1, C1S, TTC39B, NALF2, TANGO6, MTCP1, KIAA1958, GUCY1B1, FUCA1, SETD9, ACKR3,
SOS2, TMEM208, KCNB2, SETD3

Decreased expression (120):
ULBP3, PROZ, BIRC3, TMPRSS7, NEUROD2, TMEM184A, ABCC11, UPK3B, SPI1, ATP13A4, KCNH1, SPINK13, MYL3, LHX1, SMCO3, STRIT1, DAO, UPB1, GTSF1, CAMK2A, CALHM2, SERINC4, MSMP, PTGFR, PLA2G2C,
ACP7, FCER1G, LY6G6C, SEZ6L, H3C13, GDPD3, DEFB131B, SLC25A45, PEBP4, KISS1, AZGP1, AGBL3, ATP1A4, SCRG1, SPACDR, NCMAP, B4GAT1, BRINP3, SALL1, ZNF521, ADAM17, KANTR, ASGR1, ERP44, HDHD5,
TFAP2E, RIN3, PDE1C, B3GALT2, ZFP28, ZNF385D, RAPGEF3, H3C1, SIN3B, DOHH, ADGRD1, SHC4, MYO3B, PPM1M, LEPR, AP3S1, SNX18, GLI1, ARHGEF35, MAPK8IP3, PCDH17, RSAD1, IKBKG, SLC6A1, UHRF1,
NUDT4, SPPL3, IQCN, C1orf53, DRC3, LMNTD2, SPTBN2, CREG1, IPO13, CFP, ZNF583, ANKRD61, GNB4, FBLN7, CDCP2, AASDHPPT, RGPD1, FIGNL2, IPO4, ZSCAN29, SIX1, LHFPL4, SLC25A23, TRPC4, ADAMTS20,
NAALADL2, ENTREP1, KCTD1, TOR1A, TAFA4, RMC1, CDHR3, CD2AP, HIBCH, PLA2G7, MMGT1, CEP97, MATN2, EPG5, CCDC150, CARHSP1, SDK2, DOK3, PDE6G, C1R
